Radotinib_NCI-H23
Homo sapiens, Harmonizome dataset Tahoe Therapeutics Tahoe 100M Perturbation Atlas

Radotinib perturbation in NCI-H23 cell line (Tahoe Therapeutics)

Set type: drug perturbation
Association: gene-drug perturbation associations by differential expression of gene following drug perturbation
Measurement: gene expression by RNA-seq

Increased expression (100):
- AKAP12 (A-kinase anchoring protein 12)
- ERRFI1 (ERBB receptor feedback inhibitor 1)
- RPS4X (ribosomal protein S4 X-linked)
- THSD4 (thrombospondin type 1 domain containing 4)
- EGR1 (early growth response 1)
- EEF2 (eukaryotic translation elongation factor 2)
- RPS3 (ribosomal protein S3)
- ITPR2 (inositol 1,4,5-trisphosphate receptor type 2)
- OSMR (oncostatin M receptor)
- POTEF (POTE ankyrin domain family member F)
- HERC4 (HECT and RLD domain containing E3 ubiquitin protein ligase 4)
- EGFR (epidermal growth factor receptor)
- SMURF2 (SMAD specific E3 ubiquitin protein ligase 2)
- AFF3 (ALF transcription elongation factor 3)
- PDE10A (phosphodiesterase 10A)
- FMNL2 (formin like 2)
- EIF4G3 (eukaryotic translation initiation factor 4 gamma 3)
- SEMA3C (semaphorin 3C)
- RNF213 (ring finger protein 213)
- SMAD3 (SMAD family member 3)
- SCD (stearoyl-CoA desaturase)
- VMP1 (vacuole membrane protein 1)
- ATP11A (ATPase phospholipid transporting 11A)
- NTSR1 (neurotensin receptor 1)
- PTPRN2 (protein tyrosine phosphatase receptor type N2)
- ATP13A3 (ATPase 13A3)
- VCL (vinculin)
- EXT1 (exostosin glycosyltransferase 1)
- SHB (SH2 domain containing adaptor protein B)
- DNAJC5 (DnaJ heat shock protein family (Hsp40) member C5)
- KCNMA1 (potassium calcium-activated channel subfamily M alpha 1)
- MYH9 (myosin heavy chain 9)
- UBAP2L (ubiquitin associated protein 2 like)
- TANC2 (tetratricopeptide repeat, ankyrin repeat and coiled-coil containing 2)
- LOXL2 (lysyl oxidase like 2)
- HMGA2 (high mobility group AT-hook 2)
- RAB7A (RAB7A, member RAS oncogene family)
- FOS (Fos proto-oncogene, AP-1 transcription factor subunit)
- RPL3 (ribosomal protein L3)
- NABP1 (nucleic acid binding protein 1)
- MAP3K20 (mitogen-activated protein kinase kinase kinase 20)
- KLF7 (KLF transcription factor 7)
- RABGAP1L (RAB GTPase activating protein 1 like)
- DOCK5 (dedicator of cytokinesis 5)
- STAT3 (signal transducer and activator of transcription 3)
- PRRC2B (proline rich coiled-coil 2B)
- RPS7 (ribosomal protein S7)
- LOC112694756 (uncharaterized LOC112694756)
- PHLDA1 (pleckstrin homology like domain family A member 1)
- IFI6 (interferon alpha inducible protein 6)
- ADARB2 (adenosine deaminase RNA specific B2 (inactive))
- MCL1 (MCL1 apoptosis regulator, BCL2 family member)
- PITPNC1 (phosphatidylinositol transfer protein cytoplasmic 1)
- HIVEP2 (HIVEP zinc finger 2)
- KCNQ5 (potassium voltage-gated channel subfamily Q member 5)
- PKM (pyruvate kinase M1/2)
- NR4A3 (nuclear receptor subfamily 4 group A member 3)
- TCIM (transcriptional and immune response regulator)
- ACTN1 (actinin alpha 1)
- HDAC4 (histone deacetylase 4)
- SHC1 (SHC adaptor protein 1)
- SFPQ (splicing factor proline and glutamine rich)
- HNRNPA1 (heterogeneous nuclear ribonucleoprotein A1)
- KLF6 (KLF transcription factor 6)
- FNDC3B (fibronectin type III domain containing 3B)
- PTPRF (protein tyrosine phosphatase receptor type F)
- SUPT3H (SPT3 homolog, SAGA and STAGA complex component)
- RBM19 (RNA binding motif protein 19)
- CCNL1 (cyclin L1)
- IGF1R (insulin like growth factor 1 receptor)
- GRAMD1B (GRAM domain containing 1B)
- WWOX (WW domain containing oxidoreductase)
- EPAS1 (endothelial PAS domain protein 1)
- PRRC2A (proline rich coiled-coil 2A)
- PMEPA1 (prostate transmembrane protein, androgen induced 1)
- RIMS2 (regulating synaptic membrane exocytosis 2)
- JUN (Jun proto-oncogene, AP-1 transcription factor subunit)
- ENO1 (enolase 1)
- AGRN (agrin)
- SHANK2 (SH3 and multiple ankyrin repeat domains 2)
- GNB1 (G protein subunit beta 1)
- NAP1L1 (nucleosome assembly protein 1 like 1)
- LPP (LIM domain containing preferred translocation partner in lipoma)
- FTL (ferritin light chain)
- SPRED2 (sprouty related EVH1 domain containing 2)
- CUL4A (cullin 4A)
- DPYSL2 (dihydropyrimidinase like 2)
- MEF2D (myocyte enhancer factor 2D)
- EML4 (EMAP like 4)
- ARB2A (ARB2 cotranscriptional regulator A)
- INTS6 (integrator complex subunit 6)
- LIF (LIF interleukin 6 family cytokine)
- NR4A1 (nuclear receptor subfamily 4 group A member 1)
- MT2A (metallothionein 2A)
- NRDC (nardilysin convertase)
- PHF14 (PHD finger protein 14)
- HLA-C (major histocompatibility complex, class I, C)
- HCFC1 (host cell factor C1)
- LIMA1 (LIM domain and actin binding 1)
- MYC (MYC proto-oncogene, bHLH transcription factor)

Decreased expression (100):
GAPDH, TFPI2, PTMA, PABPC1, CALM2, HSP90B1, TOP2A, KTN1, NIPBL, HSPA5, XPO1, MKI67, HNRNPA2B1, ACTR2, PHIP, RPS21, CAPZA1, RPL38, UBC, RTN4, NUCKS1, KDM2A, BBX, CENPF, KDM3A,
SMC4, CLTC, ASH1L, GOLGA4, CCT4, ARID2, OGA, ATP5F1B, SLC2A3, RPS8, ANKRD12, WDPCP, ZFAND3, SRPK1, CAMTA1, TAX1BP1, DLGAP5, RPS2, RPS15, TXNRD1, NCAPD2, VIM, YWHAZ, TM4SF1, SCAF11,
RPS29, SMCHD1, ARL6IP1, IGF2BP3, WNK1, EEF1A1, PPP2R5E, WDR45B, RPLP0, PPFIA1, MKLN1, RPS6, SPAG9, MNAT1, CTTN, MYL12B, TPX2, RB1CC1, SEPTIN7, RPL19, SGO2, PCBP2, AP2B1, ZFR, RPL8,
TUBA1B, NUFIP2, PTGES3, MTPN, RPS27A, MIS18BP1, CKAP5, RPS10, PPP6R3, PRRC2C, CANX, ASPM, TPI1, EIF1, CCND2, KIF5B, RAB10, RECQL, GOLT1B, KMT2E, CEP192, RICTOR, TAF15, SRP72, H3-3B
